Set: Sulfamethoxazole-1000 mg/kg in Water-Rat-Kidney-1d
Species: Rattus norvegicus
Database: Enrichr library DrugMatrix
Set type: genes differentially expressed in rat or human cells and tissues after a compound
Resource: https://ntp.niehs.nih.gov/drugmatrix/

Up-regulated or higher (301):
Ca2 Usp14 Nlrp6 Popdc2 Nherf1 Micos10 Slc38a3 Tnfsf13 Atp6ap2 Ninj1 Snx2 Araf Slc22a1 Cxcl12 Cpq Ppif Spp2 Rpl6 Igsf11 Ccnt2 Smad5 Fyttd1 Pdk2 Ppp1cc Ces1c
Mdh1 Rmdn3 Sult1c2a Sult1a1 Fads1 Src Ldhb Lamp2 Sorbs1 Cltrn Clta Chst10 LOC100910973 Abca2 Spp1 Stradb Rps17 Hadh Ptgds Zc3h15-ps3 Gstm1 Bex3 Akt2 Hnrnpk Dhtkd1
Fkbp1a Maf Nme2 Cyp2e1 Rpl29 Srsf5 Prph Gatm Col4a1 Rbbp7 Mtss1 Kctd9 Atp5pb Ephx1 Klc4 Hif1a Prkar2a Ivns1abp Copa Sypl1 Stard7 Pabir1 Rreb1 Mbtps1 Rps8
Lrp2 Cndp1 Kank1 Hdip1 Glmp Slc4a4 Ethe1 Acta2 Tceal9 Lamp1 Arl2bp Rnasek Sod1 Itgb1 Fbxw11 Igfbp5 Cbs Pck1 Fh Nfib Mif Cert1 Uty Jade1 Snrpel1
Kiaa1191 Canx Acp5 Dynll1 Prdx1 Atp5mf Hypk Lrpprc Ctbp1 Kdelr1 Macroh2a1 Cltc Tns1 Acyp1 Nlgn2 Mgat4b Tgoln2 RGD1561181 Ppp2ca Cstb Mtpn Hmga2 Tmed9 Dmgdh Slc37a4
Oplah Apcs Rps3a Anapc2 Pgrmc1 Irak1 Hspe1 Pts Vps51 Tceal8 Nptn Alad Slc22a5 Ankrd13c Mpst Xylb Arid2 Rela Stt3b Lrpap1 Myh9 Clic4 Apoo Mdh2 Nedd8
Pgk1 Rhcg Acadm Gk Glod5 Kdelr2 Chchd3 Bckdhb Cd63 Palm2akap2 Krcc1 Rere Il33 Pon2 Ptcd3 Tpt1 Camk2n1 Uqcrh Bkgd Cnn3 Ak3 Mfn2 Aspg Inmt Son
Zfand6 Hnrnpf Uqcrc2 Slc6a8 Sod2 Slc25a3 Eif5b-ps1 LOC103690178 Fam111a Ndel1 Arf5 Ahcy Ppp2r1b Slc4a2 Ipmk Ranbp1 Dock8 Acat1 Cela1 C1qbp Akt1 Dlat Ndufa5 Ybx3 Cfl1
Rheb Slc25a10 Eif3a Fxyd2 Sarnp Ewsr1 Dstn Selenop Chpt1 Ggh Rack1 Ndufa3 Cubn Smad4 Enpep Gclm Calm2 Slc7a7 Cs Atp5po Rfk Perp Mtarc2 Gpx3 Sgta
RGD1564906 Gclc Timm13 Tpp1 Ap2m1 Comt Tmed2 Rbm8a Chdh Slc30a9 Ppm1b Tmem51 Ehd1 Sephs2 Cdhr5 Mxd4 Mgst1 Dusp3 Itprid2 Cycs Mmp11 Anpep Selenof Cbx6 Sptbn1
G6pc1 Sparc Gsta2 Nme1 Rnf5 Tgm2 Agpat1 Bckdk Plpbp Tram1 Rab11fip3 Ybx1 Trpc4ap Gal Akr7a3 Dpp4 Eps8 Pcbp1 Rbp1 Pah Acox1 Igfbp3 Hand1 Hp1bp3 Efr3a
Galnt11 Prkd3 Plekhb2 Rpl10 Rab5if Cox5a Apoe Coprs Mgp Top1 Sephs1 Tmbim6 Rap1gap Adora3 Gstt3 Sdcbp Arf4 Ak4 Ndfip1 Ndrg1 Slc27a2 Fbp1 Rps10 Slc38a2 Atp5mc1
Dyrk2

Down-regulated or lower (299):
Bdh2, Acsl4, Slc22a18, Mcee, Tspan3, Rps20, Pth, Ddx27, Uqcc2, Bri3, Osgin1, P4hb, Slc22a12, Iah1, Btf3, Gstp1, Sytl2, Glul, Hao2, Eif2s1, Tff3, Cops2, Elovl1, Mcrip2, Arl6ip5,
Ciao2a, Thnsl2, Slc6a18, Lsm5, Banf1, Tmem205, Eif4e, Mrps7, Fam91a1, Hspa8, S100a16, Wdr12, Agxt2, Acss2, Psmb4, Emc10, Khk, Cavin3, Ikzf5, Atp6v1a, Tmem80, Spcs3, Jun, Pi4ka, Ndufb8,
Fam180a, Crb3, Gars1, Sostdc1, Slc35b3, Psmd13, Tprg1l, Rab29, Brox, Ubl3, C18h18orf32, Timm10, Faap24, Clpx, Ndufb5, Klk1b3, Zfp36l1, Dus1l, Atg101, S100a1, Fuom, Cdo1, Gadd45gip1, Psmb10, Ndufa10l1,
Manba, Cd99l2, Hddc3, Snx5, Eef1b2, Glyatl2, Cops6, Tsen34, Kifc1, Cpt1a, Cisd1, Cops4, Mpc1, Smarce1, Lias, Ldhd, Fbln5, Pbld1, Fmnl2, Ivd, Higd2a, Rin2, Clcnka, Mrps23, Rpl23,
Mrpl28, Odc1, Cops9, Ube2z, Mvk, Tcp1, Rnf10, Rps11, Vps25, Cox7b, Abcb6, Flna, Guk1, Clk4, Ppp1ca, Taldo1, St3gal6, Samm50, Psmd2, Pitpnb, Cdkn1c, Yipf1, Dpyd, Dnajc15, Map4k3,
Atp5mc3, Gpx8, Atp5mc2, Mrps33, Lage3, Ndufv2, Rbis, Ntmt1, Aspa, Tmem256, Churc1, Ubxn6, Hikeshi, Acy1, Rab17, Rbm17, Defb1, Tmem147, Fcf1, Acadl, Naxd, Tmem14c, Rrp7a, Psmb7, Serf2,
Stmn1, Zfp644, Pmpca, Scoc, Dram2, Hnmt, Cox14, Tmem126a, Rnaset2, Cpeb4, Rpl12, Slc19a1, Atp5f1a, Sae1, Cggbp1, Mrpl16, Eif5, Grhpr, Atp6v0b, Gnb1, Atp6v1c1, G3bp2, Isyna1, Txndc15, Mrps5,
Plpp2, Rbpms, Akr1b1, Snw1, Tnc, Suclg1, Inhbe, Tmem134, Hbs1l, Rarres2, Phb2, Psmb3, Slc3a1, Rpl32, Kcna2, Pigu, Tagln, Anapc11, Kgd4, Entpd4, Vdac2, Tpd52l2, Rhot1, Tubb4b, Fbxo9,
Macrod1, Psma5, Adprs, Pole4, Pfdn5, Mrps25, Uso1, Rdm1, Dio1, Gdi2, Emcn, Sertad1, Septin4, Mrpl41, Umod, Acot9, Nit1, Nudt14, Txn1, Snx3, Prodh2, Prps1, Dhrs11, Gc, Atp5f1d,
Bnip3l, Tbca, Zhx1, Ppa1, Mrpl15, Pfdn1, Pklr, Klc1, Prkra, Tmem41a, Timm21, Nudt4, Rps15, Copz1, Ezr, Atp5f1c, Cul3, Pdcd6ip, Dnpep, Fat1, Puf60, Fth1, LOC685548, Cox19, Man2c1,
Cope, Tent4b, Grpel1, Gbe1, Adi1, Sdhb, Acaa2, Pcca, Wtap, Wfdc2, Laptm4b, Atp6v1h, Cryz, Rpl39, Atp1b1, Ctsh, Gadd45a, Rnf114, Fbxw5, Amfr, Rpl35a, Ttc1, Prmt2, Mal2, Nap1l4,
Emb, Use1, Tmpo, Psme1, Pgap6, Lhpp, Plcg1, RGD1563521, Dpp7, Nubp1, Erap1, Slc7a12, Tardbp, Ndufs7, S100a4, Gsta3, Acsm2, Papss1, Cox7a2l, Tacr1, Tmem183a, Hspa5, Nudt18, Tmed7
